Organism: Homo sapiens
Source: Enrichr library RNAseq Automatic GEO Signatures Human
Set type: genes differentially expressed between conditions of a GEO RNA-seq study

Up-regulated or higher (250):
PPM1K, ANKRD49, FCAMR, DAPP1, RBMS2, GLIPR1, IDS, TGFBR2, STAT2, IFNAR2, ATP10D, ZNF175, BMPR2, RNF125, CYSLTR1, MYO5A, HBP1, ZNF366, LHFPL2, PLD1, FTH1, CRYBG1, SARAF, EEIG2, INPP5F,
MS4A7, SLC48A1, ITGA7, SLC46A3, PTPRC, GBP2, PPM1M, PKIB, VWA5A, CYTH1, ATOSA, MTMR10, MMP19, PRMT2, COL24A1, USP53, ARHGAP10, ANXA1, ALPK1, CD244, LGALS8, CCNG2, GABARAPL1, CARD6, CD101,
TNFSF10, KLHL5, ADD3, GBP3, SDC2, PLXDC2, SQOR, LPAR1, SDCBP, SEPSECS, ARNT, ARSB, MEF2A, NHSL2, DNASE1, CYTIP, IL10RA, HECA, EPAS1, RSRP1, SMARCD3, LPXN, RAB5B, IRF9, SUCNR1,
C3AR1, NCOA3, VOPP1, CASP10, ZNF211, ZMYND11, CCR5, TMEM131, GPR65, MPZL3, NCOA7, STK38L, SIGLEC10, TMEM52B, RCBTB2, HIPK2, SPTLC2, IGF1, ANTXR2, MTMR11, NRP1, PRR5L, CALHM2, SLA, TMT1A,
LAPTM4A, KLF13, SP100, CUEDC1, ZNF671, IRAG2, TTC23, PRUNE2, TET2, SLC12A6, ALOX5, BMP2K, TRIM52, ZBED5, SNX20, MILR1, SNX18, REEP3, HACD4, ATP6V1A, GPR88, FAM111A, KLC4, CMAHP, SLC8A1,
OAS1, KLF7, TMEM86A, CDC42BPB, CYP1B1, HIP1, DUSP10, FYB1, KIT, HERC2P9, CTSB, CX3CR1, NLRC4, IL7R, TNFAIP2, FUCA1, TATDN3, SNX15, EXOC2, GNB5, SORL1, CYTH4, TP53INP1, DOCK8, HAVCR2,
MX2, ZFYVE16, NXT2, NAGK, S100A11, GPR85, PCMTD1, TLR6, PHACTR1, STARD5, RCBTB1, MALT1, SCARB2, GRAMD2B, TMEM116, LMBRD1, ARL6IP5, BMF, BBS2, GNAQ, TLR4, CDK19, ZNF692, PPP1R13L, PSD3,
RIN2, ANKRD13A, NHLRC3, CD47, ARRDC4, RNF145, FRMD4A, PAN2, DYNLT5, DENND4C, CORO1C, EVI2A, SAT1, FAM168A, TRAF3IP3, STK38, TANC1, CYLD, HNMT, CLCN4, MMP2, CPNE3, SAMD9L, CASP1, ATP7A,
ZMAT1, KLHL6, RXFP1, TGM5, IGKC, IFI16, SH3TC1, PAG1, ARHGAP18, TSPAN15, F11R, KRT8, FAABTP, CAPN2, TIA1, DPYSL2, SERINC1, IL21R, EVL, FTH1P15, TCF4, GAS7, VIM, RAB31, NFATC2,
IL10RB, FBXO32, MAP3K8, SLC37A2, TLR1, ARHGAP25, DUSP22, TRIM69, TRAPPC6B, PRDM1, BTN3A1, DNAAF9, PAQR8, ITPR1, EPB41L3, FUNDC1, RCAN3, ARRDC3, TRPV1, SERPINI1, MYOZ1, CCR2, TBC1D29P, PLB1, LPCAT2

Down-regulated or lower (250):
ABCF2 AEN AHCTF1 ALDH18A1 ALOX12 AMD1 ANKRD27 ARHGAP11A ASB1 ATAD3A ATAD3B ATP5MF-PTCD1 B4GALT2 BAHCC1 BAZ1A BUB3 C6orf120 CAD CBX2 CCDC86 CCT2 CCT3 CDK13 CDKN1B CERCAM
CH507-9B2.5 CHSY1 CLUH CPEB2 CPNE7 CTU2 DCTPP1 DCUN1D5 DDN DDX21 DDX31 DHX34 DHX37 DNAJA3 DNAJC2 DOCK6 EBNA1BP2 EEF2KMT ELAC2 ENDOG ERGIC1 ESF1 ESPN ESYT2 EXOSC2
EXOSC3 EZR FAM120AOS FAM78A FARSA FKBP4 FOSL1 FOXP1 FTSJ3 GATAD2A GEMIN4 GEMIN5 GGT1 GLMN GPATCH4 GPR83 GRWD1 GSPT1 GTPBP4 HDHD5 HGH1 HIC2 HIP1R HMGA1 HNRNPAB
HNRNPF HOXA10 HOXA11 HOXA9 HPDL HSPA8 HSPBP1 IFRD2 IGLL1 IPO4 IRGQ IRX3 IRX5 KAZN KCTD15 KIF1C KLC2 KLLN LARP1 LETM1 LONP1 LYAR MAK16 MARCHF7 MIEF1
MRE11 MRPS2 MRTO4 MTSS2 MYB MYBBP1A NACC2 NAF1 NFIX NIP7 NLE1 NOC2L NOCT NOP14 NOP2 NPHP4 NUCLEOLIN NUP88 ODC1 ODF2 PA2G4 PAICS PARP8 PBX3 PDCD11
PES1 PFAS PFKP PGAM5 PGM1 PHACTR3 PHB1 PITX1 PIWIL4 PLD6 PLXNA1 PMPCA PNPT1 PODXL2 POLR1E POLR3D POLR3G POLRMT PPIF PPP1R14B PPP1R27 PRDM15 PREB PRELID1 PRMT5
PROSER2 PRR5 PRXL2B PSME3 PTPN7 PUM3 PUS1 PUS7 PUSL1 PWP1 PYCR1 PYCR3 RAB27A RAC3 RASGRP2 RBM38 RDH10 RDH13 REXO4 RFLNB RITA1 RNASEH1 RPP40 RRP12 RRP1B
RRP7A RUVBL1 RUVBL2 SAPCD2 SATB2 SCRIB SEH1L SERBP1 SGTA SH2B2 SLC16A1 SLC19A1 SLC1A5 SLC25A32 SLC27A4 SLC29A1 SLC38A5 SLC3A2 SLC43A1 SLC5A6 SLC75A1 SLC7A5 SLCO4A1 SMARCA4 SMYD5
SSBP4 STRA13 TBL3 TCF3 TCOF1 TCP1 TERT TFB2M THAP4 THEM6 THOP1 THRA TIMCC TIMM23 TIMM44 TIMM50 TK2 TMEM177 TMEM201 TMEM250 TMEM33 TMEM38B TOMM40 TONSL TRAF3
TRAP1 TRGC1 TRIB3 TRIM65 TSR1 TYSND1 U2AF2 UBASH3B UCK2 UMPS USP31 UTP4 VARS1 VEGFA WDR3 WDR4 WDR5 WT1 XBP1 XPO5 XPO6 ZBED4 ZBTB47 ZFTA ZPR1

Gene set: Enl Yeats Domain Acute GSE82117 2
Study: GSE82117
